Organism: Homo sapiens
Source: Harmonizome dataset LINCS L1000 CMAP CRISPR Knockout Consensus Signatures
Set type: gene perturbation
Association: gene-gene associations by differential expression of gene A following perturbation of gene B
Measurement: gene expression by L1000 assay

Increased expression (249):
DNAJA3, S100A8, TACSTD2, MAP7, HOPX, IPO13, CYB5A, SLPI, CRYAB, CTSD, MALL, FN1, PERP, CST6, GPRC5A, GJA1, KLK5, TM4SF1, PPL, PPP1R3C, PTK2B, CSTA, TPD52L1, QPCT, KRT14,
AZGP1, HSPA1A, RNF128, NVL, TARP, PLAAT3, CEACAM6, TPSAB1, SERPINB5, SCEL, SPINK2, CA12, AMDHD2, CRCT1, VAMP8, PRSS8, S100A9, KRT7, SULT1C2, CD55, ECM1, RFTN1, S100P, HPGD, SLC1A1,
CALML5, CSTB, TIMP1, PLIN2, KANK1, PLK2, KCNS3, CKM, PRG2, TNFRSF12A, AQP3, PLEKHM1, GADD45A, TRAPPC6A, ELANE, MSMB, AMIGO2, PAM16, TTN, RHOD, ARHGAP29, CKS2, CNPY3, COG7, MICAL2,
EPHB6, KLK7, SPINT2, HSPB8, TGFA, HTRA1, FABP4, CXCL13, GALNT14, CENPU, KRT16, CLIC3, CST7, FGFR1, HACD1, YBX3, ANXA4, LSM5, CASP8, PON3, HBD, KRT5, GALNT3, PIEZO1, NNMT,
PAPSS2, S100A14, RAB5IF, LDOC1, PRTN3, RND3, KRT6B, DEFA4, ARPP19, ADM, MEST, PPARG, ATP6V0E1, CNIH4, KLK10, BAMBI, ALDH3A2, ABLIM1, CHI3L1, TRIM16, ATP2A1, MLPH, SFTPA2, ANXA3, SMPX,
CXCL11, LTF, CD46, MB, PTP4A1, RHCG, GULP1, GPX3, FXYD3, NPIPB3, ZDHHC6, JUP, CTNND1, C1orf116, NUPR1, SWAP70, PSCA, IL18, MYL11, BAX, RAD23B, SLC39A8, MGRN1, SMPDL3A, NXN,
PDZK1IP1, ACOT13, SAT1, CALML3, ITGA3, OAZ3, FGG, DSG1, SDC1, FABP5, RAP1GAP2, MYO6, IVL, ACOT9, IGLL1, COXFA4L2, CST1, SFTPD, NKG7, RBM47, WWC1, PYCARD, KRT6A, GPNMB, MET,
RPS27L, HPGDS, CD79B, APOD, EXT1, SLC38A1, MYBPC2, DEPP1, SFTPB, EAF2, AHR, AMOTL2, SHB, PIK3CA, AMH, CITED2, CD9, SFTPC, CA2, TPM4, BCL2A1, GGT1, RAB32, SLC18A1, KRT17,
TNNI1, RAB25, MMP7, SOCS2, HMOX2, PCLAF, SLC38A2, RRAGD, H2AC6, TIMP3, ZNF750, CTSH, CCNG2, P3H2, TM7SF3, CHI3L2, KRT15, CYP24A1, CR2, FXYD2, DSP, SGK1, SERPINB2, SCGB1D2, TGM1,
MYOT, BCL2L13, TNNI2, GLYR1, TSC22D1, MPHOSPH8, HTATIP2, CLDN4, RIPK4, LRRC1, SLC17A5, ME1, ACTA1, LAT2, FUT1, GLO1, CEACAM8, MREG, CD19, PHLDA2, CTBP2, MYL2, CAV2, LSR

Decreased expression (249):
NLGN4X, PLAT, SELENOP, PRDX2, DLK1, MAP2K6, OLFM1, ARHGEF40, TFF3, KDM5D, SERPINF1, FCGBP, F13A1, ARID4A, MDK, TPBG, PDZD2, SSBP2, PRKCA, PEG3, PLTP, MPPED2, GOLGA8A, IGFBP5, RHOBTB3,
PCOLCE, LRRN3, UCP2, NID1, NR2F1, TMEM176B, MAGEA3, TMT1A, EPHB2, PTPRN2, XPO7, GPC3, GPM6A, KCNJ2, MAN1C1, PCDH9, NAP1L3, SDC2, NCAM1, CD302, DACT1, DCXR, STC1, GATM, MSX1,
ROBO1, ZIC1, NELL2, RARRES1, NES, ACKR3, KANK2, MFHAS1, PRKAR2B, MUC16, MAB21L2, FGL2, REG3A, SELENBP1, CLCA1, PSRC1, DACH1, CPQ, SPARC, COL4A5, CDC20, PCSK5, MEIS1, RELN, POGLUT2,
CNTN1, TRPS1, SYNGR3, OLFM4, CD14, COL15A1, MS4A6A, C14orf132, PBX1, WLS, CST3, FABP1, NEFH, COL6A1, HOXC6, CDO1, PTPN2, COL14A1, DDX11, TMEM176A, ASRGL1, MECOM, GLG1, RESF1, B3GNT1,
CTSZ, RPS4Y1, CD4, PENK, DDHD2, ZNF423, HNMT, GPM6B, FGFR3, RTN1, CCR1, SCD5, PTCH1, DEFA5, CLU, PER2, GLT8D2, SYBU, MAGEA12, CD209, MARCKS, C1R, SLC35G2, PDGFRL, IGF2BP3,
PIPOX, STMN2, SPON1, ZC2HC1A, BRD2, PCGF2, CNR1, UBE2E3, TNFRSF1B, IQGAP2, TMEM47, DMD, PBX3, CRYBG3, NTS, HLA-DPA1, CERK, LRIG1, SERPINA1, DIXDC1, ALDH1A2, CFH, CFI, PID1, SYT11,
PCCA, INSR, DHRS11, CDH2, TMEM35A, AKR7A2, HOXA5, CES1, CPNE1, TAB2, DPYD, TBC1D1, CSF1R, KCND3, HCLS1, FEZ1, TADA2A, MCF2L, GRIA2, FZD3, ELOVL2, CCL4, LEPR, COL18A1, NDP,
PLCB1, ITIH2, LAMA2, ZFHX4, PRKDC, STON1, IMPDH2, CH25H, CPVL, ANO1, IL17RB, TWIST1, APOC2, PPP2R1B, FLOT2, GAS1, LRP1, TXLNA, ADCY7, PLAGL2, BEX1, SLIT2, NUCKS1, QPRT, IFITM1,
CEBPA, SNAP25, DRC9, SLA, TRMT5, HIC2, TOP2B, LEFTY1, CHCHD7, REG1B, TCIM, MAP1B, CCNF, NBPF10, CEP170, BBOF1, ZEB2, C1QTNF3, DEFA6, SHOX2, FOXF1, DNAJC6, NCOA3, CHN2, ITM2A,
FAXDC2, GYG2, ZDHHC17, FBLN1, OGN, TMEM231, BTBD3, PGCKA1, NASP, GPR183, GRAMD2B, ANP32B, SOBP, CPD, SNRPD1, ANKRD11, NR3C2, MYH11, SFRP1, TUBB3, WNT5A, SMARCA1, CD163, DEDD

Gene set: CAMK2A
calcium/calmodulin-dependent protein kinase II alpha. The product of this gene belongs to the serine/threonine protein kinases family, and to the Ca(2+)/calmodulin-dependent protein kinases subfamily. Calcium signaling is crucial for several aspects of plasticity at glutamatergic synapses. This calcium calmodulin-dependent protein kinase is composed of four different chains: alpha, beta, gamma, and delta. The alpha chain encoded by this gene is required for hippocampal long-term potentiation (LTP) and spatial learning. In addition to its calcium-calmodulin (CaM)-dependent activity, this protein can undergo autophosphorylation, resulting in CaM-independent activity. Two transcript variants encoding distinct isoforms have been identified for this gene. [provided by RefSeq, Nov 2008] (NCBI Entrez Gene Database, 815)
Link: https://ncbi.nlm.nih.gov/gene/815
